SCYL1
Homo sapiens, Harmonizome dataset CM4AI KOLF21J CRISPRi Gene Perturbation Atlas

SCY1-like 1 (S. cerevisiae). This gene encodes a transcriptional regulator belonging to the SCY1-like family of kinase-like proteins. The protein has a divergent N-terminal kinase domain that is thought to be catalytically inactive, and can bind specific DNA sequences through its C-terminal domain. It activates transcription of the telomerase reverse transcriptase and DNA polymerase beta genes. The protein has been localized to the nucleus, and also to the cytoplasm and centrosomes during mitosis. Multiple transcript variants encoding different isoforms have been found for this gene. [provided by RefSeq, Jul 2008] (NCBI Entrez Gene Database, 57410)

Set type: gene perturbation
Association: gene-gene perturbation associations by differential expression of gene A following perturbation of gene B
Measurement: gene expression by RNA-seq

Increased expression (259):
ALOX15 DDN IFI44L EPB42 ZNF560 UCP1 KCNJ9 PDE7B PAX8 OLIG3 MSC ASB12 WNT3A TNNI1 KNG1 SERPINA11 BSND CD1D OR51A7 PPBP MAGEA3 CRB1 ADIPOQ ZFP57 DCAF4L1
MUSK ADH1A GABRA4 CORO6 ADH6 BMP3 SLC39A12 ATP1A4 CSNK2A3 RPH3A NWD1 CNDP1 RNASE9 FAM81B HBZ NPIPA3 ADAD2 REN OTUD6A SUSD2 HAS1 PCDH8 OR2AJ1 TMEM217 KHDC3L
EPPIN CCDC38 RBP4 LOC114841035 RAG1 AANAT OR2T8 PKD2L1 APOBEC3A LMNTD1 TMPRSS6 WNT16 OR8G5 TBX10 SLC22A8 TMOD4 GIPC3 FAM246C LOC124903372 H4C12 CBY2 BNIP5 CALHM5 TBXT DNAI7
GGTA1 PHF24 SELP SDR16C5 TMEM119 TAS1R3 PRB4 KLHL31 FOXD1 ISM2 LILRA6 NAPSA DNAJC5G NR1H4 SLC6A3 CARD16 COLEC10 PTPRQ TMIE SAMD15 ABHD15 OR10K1 RGS22 RNF113B GOLGA7B
NPIPB9 IL31RA HPR CLDN2 C4orf17 GPR55 SCN3B PHOSPHO1 STAB1 APOH ZC3H11D SST CLIC3 GRIN1 KLK15 ART1 UTS2B CMTM5 PSORS1C1 EPX POU3F3 ITGB3 TMIGD3 FZD1 MESP1
ITGA11 KLHL1 EMILIN1 BTNL9 KISS1 CDH19 CDH10 TEKT5 RSPH10B C2CD4B MCCD1 AGXT2 ALOXE3 GRIN3B CNGB3 HHATL NANOGNB PRAMEF12 KLHL41 P2RX2 CAMK2A BPIFB4 SULT2A1 KCNN4 LGALS12
TAS2R46 CXorf58 GPR68 NXF3 GPR150 SYT3 PPP1R3A BPIFC KCNK17 GPR17 GJC2 NPY2R IRX4 GPD1 ICAM4 MAGEC3 LANCL3 OR51I1 MOS TTC34 MMP10 TG ACSBG2 SLITRK1 DLX5
ROM1 PPEF2 RHAG DAW1 PENK INSM1 HTR4 TMEM31 CFD FITM2 LYSET FKBP5 KLRG1 FASTKD1 TM9SF2 CETN3 CYP2A13 FAM43A PABPC1L2A ACTR3C RBP2 COL8A1 ATP5MGL AOX1 IGF1
TSN SLC8A1 C14orf93 SMURF1 BMP8A GTF2F2 IFT74 COMMD6 SCGB3A2 ATF1 SPTSSA CIP2A OPN3 VDAC2 SYTL3 IDO2 PAQR6 PLPPR4 ATP5MC3 RHOA NUMA1 PIGBOS1 ATPAF1 SHCBP1 SMIM47
SMARCAL1 TTLL2 FKBP6 CDCA3 COG5 C5orf24 EIF4ENIF1 MAX NARS2 APOA1 EEA1 PGM3 COX6A1 PIK3R2 PPARD TRAPPC3 TMEM167A TGIF1 YAE1 HDLBP ALDH1A2 AKAP9 CADM4 MCFD2 OGFOD1
TPBG ZNF185 KCTD12 NAA50 MYC FRMPD4 PLGRKT IL4R CNIH2

Decreased expression (114):
ENG SLC24A5 SFTPD ASB14 KCNK3 HSPA1L HES4 UGT1A8 ZNF492 CD52 LRRC10B AOC3 CD36 MMRN2 NPIPA7 SHISA3 SLC44A4 CD164L2 ANXA1 LY6G5B CLPSL1 IL4I1 TBXA2R TMPRSS5 TUBA4B
HAO2 CITED1 SHC4 DRC1 LMO2 RBM20 CPLANE2 ACOT6 GOLGA6L4 DSCAML1 IAPP IRF2-DT DUSP29 TFF3 TTYH2 SMAD9 UBIAD1 MINAR1 ORC1 CYP1B1 PRIMA1 CPN1 ADGRD2 FAM156A RCSD1
RAMACL CACNB3 CFAP144 ZNF404 HLA-F ST8SIA2 SRGAP2 CCDC15 HNMT CAPN12 NANOGP8 QRICH2 ATP11A UBXN2B ZMYM6 ANKRD16 NPTN ABHD17C TESMIN LCA5 ELOVL6 WBP1 RND2 SPATA18 XKR9
SAPCD1 NPB C8orf58 PDHA1 BHLHA15 RBM45 RSPH10B2 TTLL4 RIMOC1 CSRNP1 MRPL2 SPATA20 RAB15 ERP29 XXYLT1 TMEM253 DCTN5 STK17A UBE2N GPC5 LIG4 ALG10 ZSCAN9 PGS1 POU5F1B
KYAT1 RAPGEF5 TRIM37 BAMBI SNRNP200 CAMKK1 HTR7 TMEM266 CBX3 C1GALT1C1 CADPS2 DNAJC14 SP1 ZNF343
